Set: Glasdegib_Hs 766T
Species: Homo sapiens
Database: Harmonizome dataset Tahoe Therapeutics Tahoe 100M Perturbation Atlas
Description: Glasdegib perturbation in Hs 766T cell line (Tahoe Therapeutics)
Set type: drug perturbation
Association: gene-drug perturbation associations by differential expression of gene following drug perturbation
Measurement: gene expression by RNA-seq

Increased expression (100):
- FLNB (filamin B)
- TRIO (trio Rho guanine nucleotide exchange factor)
- MSN (moesin)
- DOCK5 (dedicator of cytokinesis 5)
- GPRC5A (G protein-coupled receptor class C group 5 member A)
- PRELID2 (PRELI domain containing 2)
- MYH9 (myosin heavy chain 9)
- CAPRIN2 (caprin family member 2)
- RIN2 (Ras and Rab interactor 2)
- MYOF (myoferlin)
- ITCH (itchy E3 ubiquitin protein ligase)
- PHLDB2 (pleckstrin homology like domain family B member 2)
- NAV2 (neuron navigator 2)
- ASAP2 (ArfGAP with SH3 domain, ankyrin repeat and PH domain 2)
- ASPH (aspartate beta-hydroxylase)
- PODXL (podocalyxin like)
- SMAD3 (SMAD family member 3)
- MTSS1 (MTSS I-BAR domain containing 1)
- MEF2A (myocyte enhancer factor 2A)
- ADAMTS16 (ADAM metallopeptidase with thrombospondin type 1 motif 16)
- OGA (O-GlcNAcase)
- LUC7L3 (LUC7 like 3 pre-mRNA splicing factor)
- LAMC1 (laminin subunit gamma 1)
- UACA (uveal autoantigen with coiled-coil domains and ankyrin repeats)
- PPFIBP1 (PPFIB scaffold protein 1)
- SLK (STE20 like kinase)
- KDM6A (lysine demethylase 6A)
- ITGA2 (integrin subunit alpha 2)
- CEMIP (cell migration inducing hyaluronidase 1)
- ZNF292 (zinc finger protein 292)
- SLCO4A1 (solute carrier organic anion transporter family member 4A1)
- MYO10 (myosin X)
- ESYT2 (extended synaptotagmin 2)
- PICALM (phosphatidylinositol binding clathrin assembly protein)
- BNIP3L (BCL2 interacting protein 3 like)
- KCNMA1 (potassium calcium-activated channel subfamily M alpha 1)
- YEATS2 (YEATS domain containing 2)
- CUL4B (cullin 4B)
- KDM2A (lysine demethylase 2A)
- HERC3 (HECT and RLD domain containing E3 ubiquitin protein ligase 3)
- KIF16B (kinesin family member 16B)
- C1D (C1D nuclear receptor corepressor)
- ANKH (ANKH inorganic pyrophosphate transport regulator)
- RICTOR (RPTOR independent companion of MTOR complex 2)
- PLEC (plectin)
- NCOR2 (nuclear receptor corepressor 2)
- YAP1 (Yes1 associated transcriptional regulator)
- ETS1 (ETS proto-oncogene 1, transcription factor)
- DGKD (diacylglycerol kinase delta)
- MEGF6 (multiple EGF like domains 6)
- ATP2B4 (ATPase plasma membrane Ca2+ transporting 4)
- MYL6 (myosin light chain 6)
- PSD3 (pleckstrin and Sec7 domain containing 3)
- PDK3 (pyruvate dehydrogenase kinase 3)
- RNF19B (ring finger protein 19B)
- KLF7 (KLF transcription factor 7)
- BCL2L1 (BCL2 like 1)
- PCDH1 (protocadherin 1)
- SLC6A6 (solute carrier family 6 member 6)
- CDKN2A (cyclin dependent kinase inhibitor 2A)
- TPM3 (tropomyosin 3)
- ANO6 (anoctamin 6)
- JAG1 (jagged canonical Notch ligand 1)
- ITGA6 (integrin subunit alpha 6)
- LAMC2 (laminin subunit gamma 2)
- MBOAT2 (membrane bound glycerophospholipid O-acyltransferase 2)
- GRB10 (growth factor receptor bound protein 10)
- DIAPH1 (diaphanous related formin 1)
- SLTM (SAFB like transcription modulator)
- OGT (O-linked N-acetylglucosamine (GlcNAc) transferase)
- LNPEP (leucyl and cystinyl aminopeptidase)
- ARHGAP23 (Rho GTPase activating protein 23)
- MAP4K4 (mitogen-activated protein kinase kinase kinase kinase 4)
- FNDC3B (fibronectin type III domain containing 3B)
- NRIP1 (nuclear receptor interacting protein 1)
- HSD17B2 (hydroxysteroid 17-beta dehydrogenase 2)
- BLCAP (BLCAP apoptosis inducing factor)
- SAMD4A (sterile alpha motif domain containing 4A)
- SLCO1B3 (solute carrier organic anion transporter family member 1B3)
- F3 (coagulation factor III, tissue factor)
- GATA6 (GATA binding protein 6)
- RERE (arginine-glutamic acid dipeptide repeats)
- GIGYF2 (GRB10 interacting GYF protein 2)
- CDC42BPB (CDC42 binding protein kinase beta)
- LAMA5 (laminin subunit alpha 5)
- AMOTL1 (angiomotin like 1)
- TBC1D22A (TBC1 domain family member 22A)
- SUCO (SUN domain containing ossification factor)
- ZNF638 (zinc finger protein 638)
- KMT2E (lysine methyltransferase 2E (inactive))
- SLC35F3 (solute carrier family 35 member F3)
- INSIG2 (insulin induced gene 2)
- FNIP1 (folliculin interacting protein 1)
- HSP90AB1 (heat shock protein 90 alpha family class B member 1)
- PDGFB (platelet derived growth factor subunit B)
- HIVEP3 (HIVEP zinc finger 3)
- MCL1 (MCL1 apoptosis regulator, BCL2 family member)
- CREB1 (cAMP responsive element binding protein 1)
- EIF4B (eukaryotic translation initiation factor 4B)
- KDM1A (lysine demethylase 1A)

Decreased expression (100):
- GAPDH (glyceraldehyde-3-phosphate dehydrogenase)
- CD55 (CD55 molecule (Cromer blood group))
- TIMP3 (TIMP metallopeptidase inhibitor 3)
- TPT1 (tumor protein, translationally-controlled 1)
- TMSB10 (thymosin beta 10)
- PTMA (prothymosin alpha)
- HSPA5 (heat shock protein family A (Hsp70) member 5)
- RPS21 (ribosomal protein S21)
- S100A10 (S100 calcium binding protein A10)
- B2M (beta-2-microglobulin)
- MT2A (metallothionein 2A)
- RPLP1 (ribosomal protein lateral stalk subunit P1)
- LDHA (lactate dehydrogenase A)
- HLA-B (major histocompatibility complex, class I, B)
- RPS8 (ribosomal protein S8)
- LOC112694756 (uncharaterized LOC112694756)
- TMSB4X (thymosin beta 4 X-linked)
- IFITM3 (interferon induced transmembrane protein 3)
- RPS24 (ribosomal protein S24)
- CD44 (CD44 molecule (IN blood group))
- RPL35A (ribosomal protein L35a)
- GNAS (GNAS complex locus)
- H1-0 (H1.0 linker histone)
- RPS13 (ribosomal protein S13)
- RPL8 (ribosomal protein L8)
- FTL (ferritin light chain)
- RPLP0 (ribosomal protein lateral stalk subunit P0)
- YWHAB (tyrosine 3-monooxygenase/tryptophan 5-monooxygenase activation protein beta)
- IFITM1 (interferon induced transmembrane protein 1)
- RPS6 (ribosomal protein S6)
- VDAC1 (voltage dependent anion channel 1)
- EMP1 (epithelial membrane protein 1)
- RPS19 (ribosomal protein S19)
- RPLP2 (ribosomal protein lateral stalk subunit P2)
- RPS25 (ribosomal protein S25)
- ATP1B1 (ATPase Na+/K+ transporting subunit beta 1)
- RPL34 (ribosomal protein L34)
- RPL12 (ribosomal protein L12)
- ARL6IP1 (ARL6 interacting reticulophagy regulator 1)
- S100A6 (S100 calcium binding protein A6)
- RPL27A (ribosomal protein L27a)
- LMNA (lamin A/C)
- SH3BGRL3 (SH3 domain binding glutamate rich protein like 3)
- MT1X (metallothionein 1X)
- SCD (stearoyl-CoA desaturase)
- MARCKS (myristoylated alanine rich protein kinase C substrate)
- CAV1 (caveolin 1)
- GNB1 (G protein subunit beta 1)
- RPS27A (ribosomal protein S27a)
- CANX (calnexin)
- IGF2 (insulin like growth factor 2)
- RPL23 (ribosomal protein L23)
- PPDPF (pancreatic progenitor cell differentiation and proliferation factor)
- PDE4D (phosphodiesterase 4D)
- YBX3 (Y-box binding protein 3)
- RPL11 (ribosomal protein L11)
- STAU1 (staufen double-stranded RNA binding protein 1)
- UBC (ubiquitin C)
- STC1 (stanniocalcin 1)
- AHNAK (AHNAK nucleoprotein)
- YBX1 (Y-box binding protein 1)
- RPL31 (ribosomal protein L31)
- MORF4L2 (mortality factor 4 like 2)
- KRT17 (keratin 17)
- S100A9 (S100 calcium binding protein A9)
- HLA-E (major histocompatibility complex, class I, E)
- SULF2 (sulfatase 2)
- PALLD (palladin, cytoskeletal associated protein)
- YWHAZ (tyrosine 3-monooxygenase/tryptophan 5-monooxygenase activation protein zeta)
- PARP14 (poly(ADP-ribose) polymerase family member 14)
- FOXP1 (forkhead box P1)
- ARPC5 (actin related protein 2/3 complex subunit 5)
- RAB7A (RAB7A, member RAS oncogene family)
- ABL2 (ABL proto-oncogene 2, non-receptor tyrosine kinase)
- ANXA2 (annexin A2)
- ZNFX1 (zinc finger NFX1-type containing 1)
- MDK (midkine)
- RPL32 (ribosomal protein L32)
- RPS4X (ribosomal protein S4 X-linked)
- S100A11 (S100 calcium binding protein A11)
- IRF2BP2 (interferon regulatory factor 2 binding protein 2)
- RIGI (RNA sensor RIG-I)
- RALY (RALY heterogeneous nuclear ribonucleoprotein)
- IFI6 (interferon alpha inducible protein 6)
- TKT (transketolase)
- RPS23 (ribosomal protein S23)
- RPL19 (ribosomal protein L19)
- ALCAM (activated leukocyte cell adhesion molecule)
- CLU (clusterin)
- ARF1 (ARF GTPase 1)
- RPS3 (ribosomal protein S3)
- EIF4G3 (eukaryotic translation initiation factor 4 gamma 3)
- RPL35 (ribosomal protein L35)
- RPS14 (ribosomal protein S14)
- PGK1 (phosphoglycerate kinase 1)
- RPL30 (ribosomal protein L30)
- LMO7 (LIM domain 7)
- RPL28 (ribosomal protein L28)
- HMGA1 (high mobility group AT-hook 1)
- IFI16 (interferon gamma inducible protein 16)
